# GSTM4

Organism: Homo sapiens
Source: Harmonizome dataset LINCS L1000 CMAP CRISPR Knockout Consensus Signatures
Set type: gene perturbation
Association: gene-gene associations by differential expression of gene A following perturbation of gene B
Measurement: gene expression by L1000 assay

glutathione S-transferase mu 4. Cytosolic and membrane-bound forms of glutathione S-transferase are encoded by two distinct supergene families. At present, eight distinct classes of the soluble cytoplasmic mammalian glutathione S-transferases have been identified: alpha, kappa, mu, omega, pi, sigma, theta and zeta. This gene encodes a glutathione S-transferase that belongs to the mu class. The mu class of enzymes functions in the detoxification of electrophilic compounds, including carcinogens, therapeutic drugs, environmental toxins and products of oxidative stress, by conjugation with glutathione. The genes encoding the mu class of enzymes are organized in a gene cluster on chromosome 1p13.3 and are known to be highly polymorphic. These genetic variations can change an individual's susceptibility to carcinogens and toxins as well as affect the toxicity and efficacy of certain drugs. Diversification of these genes has occurred in regions encoding substrate-binding domains, as well as in tissue expression patterns, to accommodate an increasing number of foreign compounds. Multiple transcript variants, each encoding a distinct protein isoform, have been identified. [provided by RefSeq, Jul 2008] (NCBI Entrez Gene Database, 2948)

Increased expression (250):
CHP1, AQP3, ABHD6, PTGS2, EIF5A, CEBPA, LGALS13, GNAS, C1orf115, ST18, SPARC, DEGS1, RPS4Y1, NMU, ANPEP, CCNF, ID1, WFDC1, SORD, SLC6A8, DCXR, CRIP2, HAT1, NQO2, CD302,
TMEM45A, OIP5, SKIC8, SELL, NELL2, LSM5, ASPN, TBXA2R, SLC25A13, NIBAN1, HBB, DNAJC15, CRIP1, PCSK6, LYZ, COL3A1, LGALS1, FASN, MCOLN1, DEFA4, PRIM1, CCNE2, CPVL, FGFR3, ORC1,
FRZB, FZD10, SLC24A3, RAB4A, MDFIC, PMP22, GCHFR, PRAME, COQ8A, PACSIN3, CDKN2C, PRKACB, KIF20A, ITM2A, DMBT1, CLC, GIMAP6, KLRB1, SLC22A4, TMED3, SLC1A1, CD93, RTN2, NTS, TGFA,
FRAT2, TEAD4, SKP2, TRIM14, IL1R1, TNFAIP8, SEPTIN10, IRAK3, NETO2, SLCO3A1, SLC16A1, IGF1, DLG5, DNASE1L3, DACT1, METRN, TMSB15A, CCP110, CES1, PHF20, CASP10, LBR, PLN, MPO, MS4A3,
CEP68, TXNDC9, CADM1, LPAR6, ADIRF, PTGES, EAPP, HBD, ITIH5, SCD, GREM1, FBXO5, TCEA1, CKS1B, TYRP1, PCGF2, USP13, CRTC3, SLC2A4RG, TCFL5, LRP4, RAB33A, SEPHS1, ANXA1, DHCR24,
DSCC1, BASP1, PDZD8, NPY1R, BPI, CDCP1, LAPTM4B, NID1, ECM2, SEMA4C, RAPGEF5, STOM, PITPNC1, C5AR1, NCOA4, CST3, COL15A1, CXCL12, NCAPD3, MX2, KCNS3, FCER1A, BIRC5, TSPO, MAFB,
ENTPD1, CHMP6, BEX3, MYCN, POGLUT2, SLC19A1, KIF22, SPARCL1, NCAPG2, PRDX2, SREBF1, IFIT1, PON2, RAD23B, HCRT, MAD2L1, TCEAL9, IARS2, ANXA6, NFIB, ANKRD46, LTBP2, SLC4A4, RNASE6, KCNJ15,
RAD54B, RNF130, CFD, TFDP2, FCN1, OTULINL, TFB2M, VCAM1, SF3A2, LSM3, MNDA, SERPINE2, TMX4, VBP1, VWA5A, PPP1R2, TADA2A, DLGAP5, RPL36, SMYD2, FGFR2, KIF18B, GRB7, CST6, ELOVL6,
CIRBP, TBC1D31, PLGRKT, MAN1C1, FANCI, AKR7A2, BMI1, RPL39L, FADS1, CSGALNACT1, ANOS1, DDX46, OLFM1, H2AZ2, PPL, HNRNPL, CYBRD1, SHLD2, SEZ6L2, YWHAB, ACAT2, JCHAIN, RWDD1, FKBP4, TOMM20,
TOR3A, IMPDH2, SELENOW, CDH6, OLR1, ZNF217, LRIG1, SUB1, AGPAT1, ACOX2, VANGL1, SPC25, IGF2BP3, VCAN, UBE2C, PPA2, FASTKD3, ATP5MC2, PID1, SORL1, NME4, DNMT3B, DPYSL3, SLC39A14, NRN1

Decreased expression (249):
SIRT3, PEG10, IKZF1, E2F2, CCN2, KLF6, PPP1R15A, XIC, WASHC4, VPREB3, KRT14, MYOF, ZNF160, TFF1, RFTN1, MUC5B, CD79B, SYT1, TTC39A, RAB11FIP1, NEAT1, CTSB, PLK2, SPINK1, DYNC1LI2,
FRS2, CA12, MEG3, NPIPB3, MBL2, ARAP2, GAB2, H2BC12, CCNA2, PALLD, GADD45A, AIM2, GPR88, ATP6V1D, SNAP25, STK10, AGR2, SEL1L3, WSB1, RGS4, TNFRSF10B, ARPP19, LRRC17, ARPP21, DDIT3,
PXDN, NAV3, FOXO1, RNPS1, PYCARD, CXCL8, MAP7, SCGB2A1, SERPINB8, ZNF721, IFI27, CD9, FOXG1, NCOA3, ADM, H2BC5, MATN2, UBE2L6, LGALS4, AK1, ATP8B1, IFRD1, RHOBTB3, DLD, SERPINB2,
LSP1, MYH10, NBPF10, ADAM17, GABRP, PFKFB3, CDKN1A, PMAIP1, CD81, UFM1, IGF2R, GULP1, TRIM22, CAST, TBX2, ATF3, APOD, ISG20, NDRG4, MEF2C, SFRP4, TCL1A, CXCL13, CYB5R2, PLXNC1,
AUTS2, ITGAM, KLK11, MDM2, CALB1, MCL1, SST, SRPX2, CX3CR1, PHLDA2, P4HA2, AMIGO2, SQSTM1, WARS1, KRT15, VPREB1, HBEGF, FN1, CD19, KRT23, ZNF611, SEC14L1, ECM1, FADS3, SPATA20,
SULT1C2, CNTN1, MCM2, EGR1, RIC8A, ZNF665, EHD3, SOS1, RRBP1, PPP1R16B, SERPINA5, ERAP2, GLRX, SPRR3, HAUS2, PTHLH, PLCB4, PGGHG, ANO1, MID1, SWAP70, CRABP2, MPPED2, HOXB6, GBP2,
SMURF1, PHLDA1, TCTA, NEFM, ABAT, HSPB8, KCNK12, TNS3, MED22, ALB, SOX10, PIK3C2A, RRAS2, MLPH, TUBB2B, RHBDF2, ZRSR2, TPD52L1, EPS8L2, PRR11, ANKRD11, DNAJC10, GATA6, STUB1, ARFIP2,
CRCT1, KIF1A, GPC3, TNNI2, NOTCH2NLA, FOSB, TSC22D2, CSNK1A1, P2RX5, UBE2H, SIX3, KHDRBS3, KLF2, PAM, RHOH, CEACAM1, TLK2, CHORDC1, RHCG, IRAG2, SMC1A, RGS20, CLDN8, SV2C, MYH9,
MAP1A, JMJD1C, CTSL, OGT, TIPARP, PAX5, PLAT, KLK5, GTF2H3, FUT8, SLIT2, CD37, RRAGC, CD79A, ARMCX3, CAPRIN2, BLNK, THSD7A, ZNF83, PHB1, CRYAB, SETX, ME3, POU2AF1, FBXW12,
IER3, GABRA2, CRISP3, KRAS, SCAF4, RTN4, RAB1A, BTK, CTBP2, SH3TC1, CORO2B, BLVRB, PKP2, LYN, SLC12A2, DUSP8, ATP6V0E1, PRNP, PBX3, MYO6, CTSD, FOSL1, GLI3, CD72

Link: https://ncbi.nlm.nih.gov/gene/2948
